Pitavastatin (Calcium)_A-427
Homo sapiens, Harmonizome dataset Tahoe Therapeutics Tahoe 100M Perturbation Atlas

Pitavastatin (Calcium) perturbation in A-427 cell line (Tahoe Therapeutics)

Set type: drug perturbation
Association: gene-drug perturbation associations by differential expression of gene following drug perturbation
Measurement: gene expression by RNA-seq

Increased expression (100):
HSP90AB1, ITGBL1, CPOX, ANXA1, HDAC9, NPM1, KLF6, MYH9, EPHA5, HNRNPH1, PPP1R15A, NAMPT, GPR15, RPL13A, MYL6, KDM3A, RNF145, ARHGAP12, RAB6A, EZR, SPAG9, LUC7L3, WAC, TRIM33, HSP90B1,
HSPA5, PTMA, PTMS, AKAP13, NR4A2, PDGFC, RPS3, ZBTB10, RPSA, DYRK1A, HNRNPA1, TIAM1, EGLN1, MGAT4C, CALR, TFG, RPL37A, TXNRD1, EHBP1L1, PDK4, VTI1A, HNRNPU, RIMS2, RPL36AL, ZCCHC7,
RHOB, NCKAP1, HNRNPA3, PRPF8, HSPA8, MATR3, DNAJC13, BCL6, RPL3, SYNCRIP, RPL23, SVIL, PCCB, UBE2H, ATP5MK, USP24, KPNA1, SKP1, RPS15A, MARCHF6, NPEPPS, IQGAP1, CLDND1, RFFL, KMT5B,
GPBP1, NAP1L1, RPS7, HDGF, SEMA3A, TMEM117, SNX27, RPL26, HMGCR, ACSS2, TBL1XR1, HGSNAT, TM9SF3, RHOQ, SHTN1, DCAF6, VDAC3, UBQLN1, CFAP73, ATP9B, KLRC4, TNIP1, GGNBP2, CAMTA1, HMGCS1

Decreased expression (100):
GAPDH, VIM, AREG, SEMA3C, CELF2, PABPC1, ACTG1, SLC2A3, PCDH7, DCBLD2, VMP1, EHBP1, CRIM1, NEBL, SMC4, MYL12B, RAB7A, MMP12, SMURF2, UAP1, RERE, ERBB4, PFN1, RASAL2, NFAT5,
POTEF, TMEM123, ANKRD28, LRRTM4, PHLDA1, DPYD, DST, NLGN1, RRM2, DLC1, TUBA1B, EGR1, IMMP2L, PCBP2, CCN2, BCHE, CMIP, BIRC3, NR5A2, TAS2R14, CSNK1A1, POLR2A, TEAD1, ANKRD12, ATP5F1B,
ADGRG6, LDHA, ASPH, IGF2BP3, CCND1, STARD4, ZNF804A, GPHN, EDARADD, BPTF, ZSWIM6, BIRC6, VDAC1, ITGA2, ALDH1A1, MTHFD2, ERO1A, CEP350, FAF1, ANKRD17, CARD16, MKI67, RPLP0, ANKHD1, BABAM2,
NHSL1, UBC, RAPGEF6, ACTR2, PTGES3, HMGA1, NCAPD2, CLDN1, CDK6, RPS13, USP34, TFPI, CTNNA1, WWOX, MARCHF4, MAP1LC3B, P4HB, SRGAP1, KCNQ5, KRR1, EIF4G1, DTNA, AGAP1, SLC7A11, PACS1
